CPC006 NCIH508 6H-BRD-K79382620-11.1
Homo sapiens, Enrichr library LINCS L1000 Chem Pert

Set type: genes differentially expressed after treatment with a drug or compound
Resource: https://clue.io/

Up-regulated or higher (70):
GNAI3 EIF4E BEST2 SLC35A1 ALDH1A3 XYLB CLEC16A FLJ11292 PATJ ITGA5 NQO2 SNAP25 ZNF821 COL4A3 AHNAK DTNA MLNR ITGA2B HTATSF1 ITIH4 FAM107A CCR1 HAVCR1 COX7B MMP1
ATXN2L NR3C1 KCNK7 ZNF83 RABGAP1 NRXN2 NDUFS3 ADCK2 TCF20 L1CAM ASAP2 COX7A2 ARHGAP28 KCNF1 DLD FOSL1 PEBP1 CLN8 CLU MBNL1 ITIH3 ZNF862 IL16 BMP15 CHGA
CD68 PPFIBP2 EPB41L1 ART3 ARHGEF10 NPRL3 CLTB ATG3 DR1 ADCYAP1R1 FOXM1 CD200 RNF167 KCNN2 ACSF2 CEP104 TMEM144 APEH FGA ARID5B

Down-regulated or lower (141):
BFAR MAGOHB CREBZF DSG2 EPS8 HEPH B4GALT1 COPS8 LAMA3 TIMM17B IFNA2 USP1 HMGCR PLEKHJ1 ARHGEF18 DBP OXA1L AGPAT1 ZNF586 INPP1 BMAL1 CYB561 FRY TMEM132A EYA2
ACAN GFER BTBD3 BLVRA TMEM258 NPBWR2 CHRNG BACE2 KPLCE ABCF3 ATP6V1C1 TSPAN4 RASGRF1 RBM15B BCLAF1 ACTG1 TAF4 CHI3L1 NRF1 ALOX5AP ARF4 ABCC6 PCK2 DPT TRPM3
DECR1 HLF HDC PMP22 ADRB3 FRZB ARID4B IKBKE ATG9A FPR2 CCDC25 FGFR2 RHOV BMP7 LOC100508797 SKIC2 DUSP10 EBP CERS4 NRTN KRT5 HS2ST1 HLTF ADSS2 DLEC1
TOMM70 DUSP3 HNRNPH2 TPD52L2 COPS7B ACAT2 LIN7A BRD3OS ALX3 RSRP1 GATA3 ETF1 APOE ASPH RXYLT1 MAPKAPK5 MNAT1 ADRB2 CTNND1 CCHCR1 GSTZ1 FFAR2 TJP3 LSR ARFGEF1
NPRL3 XPNPEP2 ADAM5 HMBS AMIGO2 APOOL ALDOA CLEC1B CD33 HSPA1A DDX27 CASKIN2 HGFAC PLA2G4A PRB1 MAPKBP1 ATP2B2 NRSN2 PIN1 EHMT1 CAV1 RARB AKR1C1 EXTL1 NPRL2
DLG3 CREB3L1 ALDH9A1 CASP3 CCDC81 FOS CCL5 ELAVL4 RBM6 ADM CASP2 CAV2 DCAF8 GFI1B FBRS EPHB3
